Compound: dipyridamole
Species: Homo sapiens
Database: DSigDB
Evidence: expression signature from Connectivity Map microarrays

Down in HL60 cells (1):
- SPP1 (secreted phosphoprotein 1)

Up in HL60 cells (7):
- ANXA1 (annexin A1)
- CCL20 (C-C motif chemokine ligand 20)
- FTH1 (ferritin heavy chain 1)
- FTH1P5 (ferritin heavy chain 1 pseudogene 5)
- KYNU (kynureninase)
- RGS2 (regulator of G protein signaling 2)
- THBS1 (thrombospondin 1)

Up in MCF7 cells (1):
- CHAC1 (ChaC glutathione specific gamma-glutamylcyclotransferase 1)

Down in PC3 cells (14):
ACTL6A PRKDC SPAG1 THBS1 TSC22D2 TMED7-TICAM2 ERBIN TBC1D9 CYP1B1 ABCE1 LYPLA1 TMED7 LSM5 SH3BGRL

Up in PC3 cells (5):
CD55 DUSP1 IL11 PTGS2 STC1
